Organism: Homo sapiens
Source: Enrichr library Sciplex Drug Perturbation Signatures 2025
Set type: genes differentially expressed after treatment with a drug or compound
Resource: https://jaspar.elixir.no/

Up-regulated or higher (499):
PLEKHA7, HSPD1, ANKRD28, TLK2, CDK12, ELAPOR1, DMXL2, SLA2, GUSB, TRIM33, BCL7A, CLU, KHDRBS1, PPP1R2, MCM7, MED13L, TENM3, LCOR, FTH1, RAB11FIP1, ADGRG6, BUD31, ARSG, FOXP1, MCM10,
SPTBN1, SLC4A7, TNRC6B, MCCC2, CCND1, BAZ1B, RANBP17, RPL23, HNRNPR, SLC38A1, GDI2, KLHL36, PROC, RPS29, SAMD12, ZCCHC14, ZKSCAN1, NFX1, PRRC2C, ABR, ADAMTS19, DAG1, PDE4D, CLDN4, PCNX2,
RIGI, TEAD4, CFAP97D1, MLLT1, ATP5F1E, SPINT1, ADRM1, EIF5B, PIP4K2A, KRTAP11-1, PDIA5, MCU, AVL9, UBE2E2, KARS1, YLPM1, MRNIP, ELF2, COQ10B, DENND4A, QKI, BAZ1A, ZNRF3, ANO6, RPS17,
HTATSF1, UBE2Z, BTBD7, OSTM1, SUMO2, ATP9A, XRRA1, COL5A1, CSNK1E, TCF25, TUT7, POTEF, UBL4A, NUP210, TSEN54, SF3B2, SERP1, ULK1, PDIA4, AFG3L2, GPRC5A, TOP2B, RAD51C, NELFCD, KNL1,
XPC, CUEDC2, PGCKA1, PUS7, TXNRD1, IFI27, DLG1, CXXC5, WDR33, SOX12, ARMC10, WWP1, TRAPPC9, PSMA3, RPN2, RPSA, ATF7IP2, NCOA1, METTL2A, BLTP2, BICD1, ZNF592, CCT6A, KDM2A, SQLE,
NXN, ITGB5, CUL3, TBX2, SEPTIN11, ACIN1, SEC13, HMGN1, ZCCHC8, AREG, TIMCC, DMWD, PARK7, KRT18, SYNPO2, DOCK1, ATP1A4, SPATS2L, UGDH, ANP32A, RFWD3, AGR2, ACTG1, CDK1, ATXN7,
HNRNPC, BCR, WDR75, UBTF, GNB1, TMTC2, MRPS18B, PHF3, NDUFV3, UVRAG, TANC2, CBFA2T3, LPP, NSMCE2, ZFHX3, TRAP1, H1-10, FAM222B, RBM3, CDK5RAP2, PPP2R2D, EML5, TBC1D5, RPS3A, VPS13B,
RPL35A, ANKRD11, PFN1, UBAC1, DIDO1, CNIH1, DTNA, BABAM2, CAMKMT, AGFG1, TMSB10, SEPTIN9, RPL23A, KSR2, FXYD3, CLASP2, ALCAM, DDI2, AAK1, PCMT1, EIF2AK1, DNAH14, RBM15, AQR, DDX46,
TRAF3, SPTSSB, MBNL3, RPL19, MMP12, XBP1, TOM1L2, LARP1B, FAM168A, KCTD20, PARP4, ZFP36L2, RIPK1, RALY, MCRS1, PAXBP1, EIF2AK2, AP4E1, ROBO1, SLC3A2, RBPMS, ZNF710, PGR, MSI2, ADARB1,
VWA8, BMAL2, RHOD, NECAB1, STARD13, H3-3B, OSBPL10, GRHL2, SLC38A2, SLCO3A1, RIOK3, KAT6B, KPNA6, AFF4, TMEM131, STAT1, CELF1, GNB2, SLC24A1, CLEC16A, ABCC5, FUS, RAB3D, ECHS1, PRPF40A,
MYO1E, CBX5, PHACTR2, MED13, JMJD1C, DSTYK, STC1, PTPRJ, EEF1D, TRPS1, DCTPP1, PBX1, EEIG1, DCTN4, DCAKD, TRIP4, TBL1X, HM13, HECTD1, NDUFAF6, YME1L1, MLEC, VPS13D, NCOA6, RAB14,
DIAPH1, CYRIB, GALNT15, FOXRED2, SLF2, CEP290, DENND1A, RPS15, SUPT6H, ESR1, PFKP, PRICKLE2, SYTL2, CPA6, PRKAB2, RRM1, CCNI, SEMA3C, NR2F2, MLH3, TOP1, FUT8, ZFC3H1, SLC25A17, RNASE12,
ANKMY1, CPNE3, SYT1, B3GALNT2, FBH1, TRIM37, SRMS, RAPGEF2, MAP3K1, RAD21, KRT8, CFDP1, ADNP, NINJ1, TMEM44, MTREX, XPNPEP3, URI1, MRTFB, LDHD, LARGE1, FRMD8, SCRN1, EMCN, FGD4,
SETD5, G2E3, CTBP2, DOCK6, SNRPB, THSD4, CTDSPL, MED12, AHSA1, GAPDH, IRAK1, PPM1E, TRIP12, CLPTM1, IDI1, KRT19, PLCB1, CSDE1, HERC1, CPSF6, MVD, USP39, SHTN1, XPO7, ASAP2,
ZC3HAV1, PANK3, RACK1, GATA3, KTN1, LONRF2, SPPL3, ZC3H7A, NBEA, RPS14, ZNRF1, NUP214, FAM168B, P2RX4, GOLGB1, PPP1CA, CACUL1, MAP4K3, MTHFD1, RNF115, STX16, YWHAB, PPP6R3, EXT1, MYBL2,
NRP1, FLNA, CLNS1A, DCAF12, ABL2, RMND1, MCCC1, UBE2E1, GIGYF2, PSMC5, IDE, MXD4, NSD3, SGCG, HARS1, COBL, MTDH, NIPBL, RNPS1, NUFIP2, ZC3H18, LRP10, SDCCAG8, PTBP2, NUP155,
REV3L, NFATC2IP, TUBA1B, NRBP1, APBB2, ANAPC16, SECISBP2, KPNB1, SSR1, PALS1, KMT2A, GNAS, RAD23B, HELZ2, RABEP1, MARCHF7, SNRNP70, AP1G1, ZCCHC7, FOXK2, FGFR2, CAPNS1, RBM25, ZDHHC7, CALM1,
THRAP3, SLC75A1, EPS8, HADHA, SET, HSPA9, PTPRK, TUBD1, RPL11, BASP1, GNA14, EML4, WDR59, RPL13A, EDC3, HBS1L, KIF1B, MADD, SUPT16H, RPL3, HSP90AA1, MAGI3, ZNF217, GULP1, ABL1,
TNPO3, MACROH2A1, ZNF253, ATP13A1, KIF1C, NAV1, PTPRE, RNF114, CCDC149, LRP8, NHERF1, EMB, MMAB, CMIP, PA2G4, AHNAK, CCT5, PARD3, LYPD6, LAMC1, NAE1, DGKH, NPAS3, SMARCC2, KIDINS220,
RPS8, TPM3, RAI1, COG4, CERS6, PKIB, RANBP10, ZMYM5, SCD, TATDN1, NPEPPS, RBFOX2, NEBL, DNM2, GTF3C4, GNGT1, FBXL17, TCF7L2, ITGB4, APP, RBM4, EIF3B, PIP5K1A, MAPKAP1

Down-regulated or lower (499):
ABCA12, ABHD3, ACACA, ACAP2, ACBD6, ACSL3, ACTN1, ACTN4, ACYP2, ADGRV1, AFF1, AHCYL2, AK1, AKAP10, AKAP9, ALMS1, ANAPC10, ANK3, ANKIB1, AP2B1, AP2M1, AP3B1, APPBP2, ARFGEF1, ARFGEF2,
ARFGEF3, ARHGAP21, ARHGAP26, ARHGAP32, ARID5B, ARIH1, ARMC9, ARMH3, ASH1L, ATF6B, ATP11B, ATP2B4, ATP5MC2, ATP5MG, ATP5MJ, ATRX, AURKA, B2M, B4GALT1, BAZ2A, BCAS1, BCAS4, BCL2L13, BMP7, BMPR2,
BPTF, BRAF, BRD8, BRIP1, BRWD1, BTBD9, CABIN1, CALCR, CALR, CAMSAP1, CAMSAP2, CAMTA1, CAPZB, CARMIL1, CBL, CBR4, CCDC122, CCDC125, CCDC6, CCNB1, CCNY, CCSER1, CD44, CD59, CDC42BPB,
CDK13, CDT1, CENPF, CENPP, CEP135, CFAP44, CHCHD3, CHD8, CHID1, CKAP4, CLDN3, CLIC1, CLIC4, CLSTN2, CMTM4, CMTM6, CNKSR3, COG5, COG7, COP1, COPA, COPB2, COPE, COX6C, CREBBP,
CRY1, CSNK1A1, CST3, CTNND2, CTSD, CUL4B, CUX1, CYBA, DCAF7, DDOST, DDR1, DDX56, DENND1B, DHRS7B, DHX15, DLC1, DNAJB1, DNAJC1, DNAJC5, DNASE1L1, DNMT1, DSPP, DSTN, DYNC1H1, DYRK1A,
ECE1, ECHDC2, EEF2K, EIF2S1, ELOB, ELOF1, EMP2, ENO1, ENOSF1, EPC2, EPHA4, EPS15L1, ERBB4, ERBIN, ERLEC1, ERMP1, ERP44, ESRP1, ETF1, EXOC6B, EXTL3, FAF1, FAM174B, FBXL20, FBXW5,
FBXW7, FDFT1, FGF13, FGGY, FHIP1A, FHIT, FMN1, FNDC3A, FNDC3B, FRYL, FTSJ3, GAN, GFPT1, GFRA1, GIPC1, GLCCI1, GLYR1, GPD2, GPR107, GREB1, GRN, GSN, GSTCD, GXYLT1, H2AJ,
H2AZ1, HDHD5, HDLBP, HEATR6, HELB, HERC2, HIP1, HIPK1, HLCS, HMCN1, HMOX2, HS3ST3A1, HSPB1, ICA1, IFI6, IFITM3, IGF1R, IL13RA1, INPP4B, INSIG1, IPO9, IQANK1, IQCN, IQGAP1, ISG15,
ITGAV, ITPR2, ITPRID2, IWS1, JAK1, JARID2, JUP, KATNBL1, KAZN, KBTBD2, KDM3A, KDM5B, KHDC4, KIAA1217, KIFC1, KMT5B, LDLR, LGALS3, LGALS3BP, LITAF, LMBR1, LMF1, LMNB1, LNPEP, LPCAT1,
LRIF1, LRP1B, LRP5, LRP6, LRSAM1, LURAP1L, MACF1, MALRD1, MAML2, MAML3, MAN1A1, MAP3K13, MAP3K20, MAP3K9, MAP4K4, MAPK14, MARK3, MBTPS1, MCM6, MECOM, MED15, MEF2A, METAP2, METTL9, MLLT3,
MLPH, MMP16, MMS22L, MORF4L1, MPP7, MREG, MROH1, MRTFA, MTA3, MTCL2, MYADM, MYO9A, NAALADL2, NAP1L1, NBAS, NBEAL1, NCKAP5, NCOA3, NDUFS1, NFAT5, NLK, NOS1AP, NPC1, NPNT, NRAS,
NRCAM, NRDC, NRG3, NRIP1, NSD2, NUDCD1, NUP153, NUP43, NXNL2, PACS1, PALLD, PAPOLA, PARD6B, PCCA, PCSK2, PDPR, PDS5A, PDXK, PDZRN3, PHC3, PHF14, PIAS1, PIEZO1, PKM, PLEC,
PLEKHH2, PLXDC2, PMEPA1, POLK, POLR2A, PPDPF, PPP1R12A, PPP1R13B, PPP4R3A, PRKAG2, PRKCA, PRKCI, PRPF3, PRR11, PRR14L, PRTG, PSME3IP1, PTGES2, PTPN1, PTPN3, PTPRF, PUM2, QRICH1, RAB10, RAB22A,
RAB28, RAB5A, RAB6A, RABL6, RAD51B, RAD9A, RALGDS, RANBP9, RASA2, RASAL2, RASSF8, RB1CC1, RBBP6, RBM33, RBM47, RBM6, RBM8A, RCOR1, REPS1, RERE, RFX7, RHEB, RNASE3, RNF13, RNF150,
RPL12, RPL15, RPL18, RPL26, RPL30, RPL36, RPL37, RPLP1, RPRD2, RPS11, RPS20, RPS25, RPS6KA5, RRBP1, RSBN1L, RSRC1, RUFY2, RUNX1, S100A11, SACK1B, SAFB, SCARB2, SCCPDH, SCUBE2, SDK1,
SEC63, SELENOS, SERINC5, SETDB1, SGO2, SH3BGRL, SH3BP5, SHARPIN, SIMC1, SIN3A, SKA2, SLC20A2, SLC22A23, SLC24A3, SLC35E1, SLC38A10, SLC39A6, SLC6A4, SLC7A2, SLX4IP, SMC3, SMC5, SMIM14, SMURF2, SNF8,
SNTB2, SNX14, SON, SOS1, SOS2, SPOPL, SPTBN2, SRBD1, SREBF2, SRPK2, SS18L1, SSH3, SSR3, SSR4, ST3GAL3, ST8SIA6, STRBP, STRN, STRN3, SUCLG2, SUGP1, SULF1, SULF2, SUSD6, SYNE2,
SYNGAP1, SYNJ2BP, TAB2, TAGLN2, TAPBP, TBCA, TENT2, TESK2, TET2, TFF1, TIMP1, TJP1, TLK1, TMC4, TMED10, TMED3, TMED9, TMEM132A, TMEM150C, TMEM164, TMEM205, TMX1, TNRC18, TNRC6A, TP53,
TPD52, TPD52L1, TPM4, TPX2, TRIR, TRPM7, TTC3, TTC39B, TXNIP, UBAP2, UBC, UBE4B, UBL3, UBR3, UBR4, UBTD2, UHRF2, UPF2, USF3, USP32, USP34, USP8, VCP, VKORC1L1, VMP1,
VPS35, VSIG10, VTI1A, WDR45, WIPF1, WWC2, WWOX, XPO1, XPO4, XXYLT1, YWHAE, YWHAZ, ZBTB43, ZC3H8, ZDHHC20, ZFP90, ZNF124, ZNF37A, ZNF609, ZNF652, ZNF704, ZNF804B, ZSWIM6, ZZZ3

Gene list: MCF7 ANDARINE 1ΜM 24H
